# MGS686 Murine age2mo gastroc Cmah KO v WT GSE16438

Organism: Mus musculus
Source: Enrichr library SysMyo Muscle Gene Sets
Set type: genes differentially expressed in disease samples or models against controls
Resource: http://sys-myo.rhcloud.com/

Down-regulated or lower (156):
2300009A05Rik, 2310001K24Rik, 2810025M15Rik, 5430400D12Rik, A730035I17Rik, A930006K02Rik, Abhd14b, Ablim1, Acly, Actc1, Ada, Adam23, Adamtsl4, Akr1c13, Ampd2, Ankle1, Ankrd35, Aplnr, Arfip1, Asxl3, Bace2, Bgn, Birc5, C1qtnf9, Camp,
Ccdc120, Ccdc125, Ccdc8, Cdc25b, Cdca3, Cers6, Chst13, Chst14, Cks1b, Cldn10, Cmtm7, Col6a2, Col8a1, Cpt1c, Csrp3, Cyb561d1, D630024D03Rik, Daglb, Dennd4a, Dgkz, Diras2, Dmrt2, Dpp4, Dtx4, Duox1,
Ecrg4, Edar, Efcab7, Eid1, Ero1b, Fat1, Fhl1, Fkbp1b, Fmod, Fn3krp, Frk, Frmd3, Frrs1, Fus, Gabbr1, Galns, Glis2, Gltp, Gm11716, Gm20632, Gm37986, H19, Hfe, Hmgb2, Homez,
Hps3, Hsd11b2, Hspb7, Idh1, Il10rb, Il1r2, Inha, Kcnk6, Kdm5b, Kif11, Kif26a, Klhl13, Lincmd1, Lrp10, Lrrc3, Lrrn3, Lrwd1, Man2c1, Mcub, Mfap4, Mgam, Mmrn2, Morrbid, Myrfl, Nap1l3,
Ncoa7, Nherf1, Nlrp12, Nr2f1, Nrn1, Nsmce2, Oasl1, Oxtr, Paqr7, Patj, Pcsk6, Pdgfc, Pdpn, Pecr, Phxr4, Plekhh1, Pou4f1, Prc1, Prg2, Pus7l, Rnf135, Rpp40, Rrm2, S100a4, S100a8,
S100a9, Sec16b, Septin8, Slbp, Slc12a9, Slc35d2, Sat2, Slc8b1, Smim48, Acat2, Spata2l, Stmp1, Susd4, Tbx6, Tceanc, Tcf15, Tecrl, Tes, Tma16, Tmc4, Tmem178, Tnnt1, Tril, Trim66, Ulk3,
Vpreb1a, Zfp46, Zfp513, Zfp579, Zfp696, Zfp763

Study: GSE16438
